Organism: Homo sapiens
Source: Enrichr library HDSigDB Human 2021
Set type: gene signatures collected for Huntington's disease research
Resource: https://www.hdinhd.org/

Genes (365):
ISL2, CFAP47, TRAV12-1, ARL5B, OR52W1, MXD3, HAND1, FSCN2, PVR, IL1B, CIDEC, H4C9, NR4A3, TMEM156, AADACL4, NR4A1, CCDC188, NPFFR1, SOX18, NKX6-1, LRRC10B, TRAV34, STKLD1, MAT1A, SSTR2,
CDH17, NTS, DUSP5, HAMP, MNDA, ACKR4, DGKK, SAXO1, DUOXA1, SCN4A, CSNK2A2IP, GMPPB, PRDX6, FRAT2, SUCNR1, PKHD1, FUT2BP, KCNK7, NPSR1, CALHM3, CCL3, STBD1, ADRB1, RAD51AP2, EGR3,
KLF14, PLK2, KLK9, CCL3L1, SLC5A1, REG4, SPESP1, PLIN1, CA1, ART1, OR5M3, DUSP1, FOSB, EGR2, KDM6B, AMIGO3, PER2, INHBA, OR10H5, TOPORSLP, OSM, ADGRE4P, SLC9A3, ALX3, ACMSD,
HOMER1, KRT75, MS4A4A, NFKBID, PTGES3L, ZDBF2, PYHIN1, AOX2P, GJB5, LGALS2, PDP1, RAB44, PLK3, CIART, TNFRSF10D, H4C11, CCND2, DUSP12, EGR4, MIR155HG, IFITM5, CDC34, HOXC6, TRAV30, KCNK18,
UMODL1, MUC1, AKR1B15, CCL3L3, SCTR, EEF1AKMT3, ASB9, CEBPE, CCL18, BATF, ORM1, EGR1, BLK, ARL13A, H1-8, FNDC9, LIPG, ANKRD22, SPP2, H4C13, CYP2D7, CCR8, PRND, SPATA31F2P, CCR3,
USP44, BTNL9, BHLHE41, OR10H1, SCNN1A, HTR4, DNAJB13, CEP295NL, FAM151A, TTC39DP, CLDN15, CD200R1, GPRC5A, FGF10, GADD45B, CYBB, NPTX2, GPR3, AVIL, KCNG2, DIO3, AFM, CSRNP1, PATE2, RARA,
MIDN, H4C2, H4C16, CLEC2D, PRR15, HBEGF, C1QTNF9B, LRRC69, HSPA14, CYP26A1, TLR8, BCL3, GOLT1A, CDC25C, MEOX2, WNT8B, DUSP14, ASB10, ASCL2, SLC34A3, PHLDA1, IRS2, ARC, FST, KLF10,
SLCO1B3, ICOS, CDIPTOSP, IMPG1, CBX8, XKR9, STK40, NXF2, LALBA, DUSP2, BTG2, CXADR, AKR1B10, NMRK2, TPBG, HSF5, SPATA2L, OTOF, DAO, SH2D1B, HSD3B2, ZNF648, CYP2D6, NPY2R, TSLP,
CISH, GPX2, FRMD6, PTGS2, KLHL40, ATF3, BHLHE40, H4C15, PWWP4, PTGER2, CPNE7, RCVRN, ARID3B, STX11, FRAT1, SPTY2D1, RNF183, ADAM2, HMMR, CREM, TNFRSF10A, DSG1, SERTAD3, NKX2-3, VRTN,
NPB, ZFP57, HIC1, DUSP6, SPATA31F1, ADH7, RND3, MNT, TRAV12-2, TNFRSF10C, PER1, CFAP77, NANP, IL7, TCF23, MS4A4E, BSND, TIPARP, MGARP, GRM2, NAB2, ANXA10, DEPP1, SLCO1B7, B3GNT4,
SAA1, VWCE, TRIB1, ASB14, H4C8, A3GALT2, NRON, LIPH, SATL1, TSHB, SLCO1B1, TNFRSF10B, H2AC8, PDE6C, GPR19, MANSC4, FAM156A, GPR6, NUP50, PLAAT5, OR2AK2, CENPI, VGF, H4C3, SLC7A8,
PROP1, OR2Y1, TWIST1, MEST, H4C14, TEX22, MAGIX, NLRP4, JUNB, NRN1L, C1QL2, REL, KNCN, H4C4, OR10H2, CCR10, CATSPERT, LYZL4, MC2R, DNAJB5, TRAV12-3, MYH2, RASEF, H4C6, TYMP,
HBE1, HSD3B1, CD200R1L, PLEKHG6, SLC25A25, H4C12, OVCA2, SLC10A1, PCNA, IL17RE, CDKN1A, TUBA3C, SCIMP, H4C5, H2AC4, SIK1, LYZ, AREG, TRIM40, NXF2B, TAFA3, SERTAD1, CLEC9A, AMPD1, ADAD2,
VWA7, RNASE6, FOS, SAA2, CLRN3, DUSP4, CSF3, CITED4, HOXA6, SERPINA12, C1QTNF9, RGS2, BCL2L15, EPHA2, BARHL2, FOSL2, PRDM14, TMCO5B, SHISA3, FAM156B, KDM7A, PMIS2, FUT2, GLP2R, CCDC198,
JPH2, NR4A2, AGTR1, H4C1, ORM2, PHF11, PTPRCAP, PCSK1, ODF1, NXPH4, FBXO39, MAFF, TUBA3D, HMGCR, COQ10B

Gene set: Genes Changed By 3.2 Mg/Kg PDE10A Inhibitor In Striatum Of HdhQ175 Mice GSE89505
Study: GSE89505
